# ZBTB4

Organism: Homo sapiens
Source: CM4AI KOLF21J CRISPRi Gene Perturbation Atlas, Harmonizome

Up-regulated genes (236):
ABCD2, ACSM5, ACTR3C, ADAM21, ADGRG4, AMBP, ANXA2R, APOC2, AQP6, ARHGAP20, ASB5, ATCAY, ATOH8, ATP6V0D2, B4GALNT2, BAAT, BANF2, BCL2L15, BDKRB2, BKGD, BMERB1, BNC1, C1QL2, C8orf74, C8orf89,
CAMK4, CANT1, CAPN14, CARD18, CCDC13, CCDC154, CCDC27, CCNO, CD22, CD48, CDK7, CELA3B, CEMP1, CFB, CFHR4, CGB2, CHI3L1, CLEC18A, CLIC5, CLNK, COMP, CRH, CROCC2, CRYAA, CSAD,
CSAG1, CXorf58, CYP2C9, DAO, DDAH1, DDB2, DDIT3, DPRX, DSG3, EDN1, EDN2, EFEMP2, EGR2, ELOA2, ENAM, ENTPD8, ETV3L, FES, FMO3, FOXN4, FOXR1, FZD1, GALNT15, GCGR, GDNF,
GJA3, GJA5, GJB4, GNRHR, GOLGA8R, GPR75, GTF2A1, HAVCR1, HBA2, HLA-DQB2, HOXB1, HSD3B7, HSPB6, HTR5A, IFI27, IFIT1B, IFNK, IGFL3, IL17B, ISL1, KCNC2, KIAA1210, KIAA1755, KLRK1, KRTAP5-11,
LAX1, LCNL1, LEKR1, LOC124906010, LOC124906892, LRRC19, LRRC46, MAB21L1, MAB21L2, MAGEA12, MAMLD1, MEIG1, MEIKIN, MILR1, MLLT1, MMRN1, MOV10L1, MPRIP, MS4A12, MST1, MT1M, MTURN, MUC5B, MUSK, MYADML2,
MYH13, MYH15, MYLK2, MYPN, NCKAP1L, NDRG2, NLRP6, NME9, NRXN3, NVL, OLFM2, OR2AT4, OR5A1, OR8D4, OTX2, PACS2, PADI3, PANO1, PARD3B, PCDHGA2, PCDHGB1, PEAR1, PGA5, PIAS4, PPP3CA,
PRADC1, PRB3, PRH2, PRKG1, RAB21, RAP1B, RAPGEF1, RAPSN, RHBDD1, RNF103, RNF224, ROBO4, ROPN1L, RP1, RRH, RSPH10B, S1PR1, SAMD15, SCIN, SDR16C5, SEPTIN12, SERPINA11, SIDT1, SIX1, SLC22A6,
SLC25A25, SLC2A9, SLC38A2, SLC6A1, SLC6A7, SLC9C2, SORBS2, SPHKAP, SPRR1B, SRGN, SV2C, SYT11, TAC1, TACR3, TAL2, TAS2R1, TAS2R60, TEX13D, TFAP2A, TFAP2B, THBS4, THRSP, TIMP1, TMEM132C, TMEM176A,
TMEM184A, TMEM217, TMEM71, TMEM74B, TMEM79, TMIE, TMIGD2, TMPRSS11D, TMPRSS12, TNFAIP1, TNNI1, TNNT2, TRIM74, TRIM77, TRPC5OS, TSGA13, TSPAN1, TSPAN8, TYR, UNC93A, URAD, VCX3A, VSIR, VSTM1, VWA3A,
WFDC11, WFDC8, WNT3A, WNT8B, WNT9B, XPNPEP1, ZAP70, ZNF319, ZNF426, ZNF593OS, ZNF727
